Gene set: triprolidine-7248
Species: Homo sapiens
Database: Harmonizome dataset CMAP Signatures of Differentially Expressed Genes for Small Molecules
Set type: small molecule perturbation
Association: gene-small molecule associations by differential expression of gene following small molecule perturbation
Measurement: gene expression by microarray

Increased expression (99):
- IFIT1 (interferon induced protein with tetratricopeptide repeats 1)
- GPR176 (G protein-coupled receptor 176)
- FGF2 (fibroblast growth factor 2)
- IFI6 (interferon alpha inducible protein 6)
- ZNF702P (zinc finger protein 702, pseudogene)
- ZNF84 (zinc finger protein 84)
- GADD45B (growth arrest and DNA damage inducible beta)
- PAWR (pro-apoptotic WT1 regulator)
- ELSPBP1 (epididymal sperm binding protein 1)
- SLC7A6 (solute carrier family 7 member 6)
- PIK3CB (phosphatidylinositol-4,5-bisphosphate 3-kinase catalytic subunit beta)
- INAVA (innate immunity activator)
- VPS53 (VPS53 subunit of GARP complex)
- OAS1 (2'-5'-oligoadenylate synthetase 1)
- KIF2A (kinesin family member 2A)
- PDE4DIP (phosphodiesterase 4D interacting protein)
- PTPN14 (protein tyrosine phosphatase non-receptor type 14)
- ARFGEF1 (ARF guanine nucleotide exchange factor 1)
- CCN1 (cellular communication network factor 1)
- HLX (H2.0 like homeobox)
- TMEM183A (transmembrane protein 183A)
- R3HDM4 (R3H domain containing 4)
- TRIM23 (tripartite motif containing 23)
- ADM (adrenomedullin)
- LOC730101 (uncharacterized LOC730101)
- INHBB (inhibin subunit beta B)
- PDGFB (platelet derived growth factor subunit B)
- HDAC7 (histone deacetylase 7)
- BAIAP2 (BAR/IMD domain containing adaptor protein 2)
- ACSL4 (acyl-CoA synthetase long chain family member 4)
- GATAD2A (GATA zinc finger domain containing 2A)
- PHTF2 (putative homeodomain transcription factor 2)
- CXCL2 (C-X-C motif chemokine ligand 2)
- STAT1 (signal transducer and activator of transcription 1)
- SNAPC1 (small nuclear RNA activating complex polypeptide 1)
- PDE12 (phosphodiesterase 12)
- C1orf116 (chromosome 1 open reading frame 116)
- TUFT1 (tuftelin 1)
- CXCL8 (C-X-C motif chemokine ligand 8)
- TUBA4B (tubulin alpha 4b)
- CCN2 (cellular communication network factor 2)
- SLC26A6 (solute carrier family 26 member 6)
- ASAP1-IT1 (ASAP1 intronic transcript 1)
- OAS2 (2'-5'-oligoadenylate synthetase 2)
- ISG15 (ISG15 ubiquitin like modifier)
- RIF1 (replication timing regulatory factor 1)
- LGR5 (leucine rich repeat containing G protein-coupled receptor 5)
- IFI44L (interferon induced protein 44 like)
- NCOA3 (nuclear receptor coactivator 3)
- DNAJC4 (DnaJ heat shock protein family (Hsp40) member C4)
- RPL7 (ribosomal protein L7)
- S100A11 (S100 calcium binding protein A11)
- DLC1 (DLC1 Rho GTPase activating protein)
- RAP1GAP2 (RAP1 GTPase activating protein 2)
- TOR1AIP1 (torsin 1A interacting protein 1)
- SERPINE1 (serpin family E member 1)
- RELB (RELB proto-oncogene, NF-kB subunit)
- ATP9B (ATPase phospholipid transporting 9B)
- PLOD2 (procollagen-lysine,2-oxoglutarate 5-dioxygenase 2)
- TAPBPL (TAP binding protein like)
- KMT2A (lysine methyltransferase 2A)
- VAMP2 (vesicle associated membrane protein 2)
- SCARB1 (scavenger receptor class B member 1)
- NAV3 (neuron navigator 3)
- CLN6 (CLN6 transmembrane ER protein)
- CD82 (CD82 molecule)
- PTX3 (pentraxin 3)
- RUNX1-IT1 (RUNX1 intronic transcript 1)
- INTS15 (integrator complex subunit 15)
- ARHGEF16 (Rho guanine nucleotide exchange factor 16)
- SIRT6 (sirtuin 6)
- AMOTL2 (angiomotin like 2)
- RPL35A (ribosomal protein L35a)
- DUSP1 (dual specificity phosphatase 1)
- CDKL1 (cyclin dependent kinase like 1)
- MYC (MYC proto-oncogene, bHLH transcription factor)
- IFITM1 (interferon induced transmembrane protein 1)
- AMIGO2 (adhesion molecule with Ig like domain 2)
- CXCL3 (C-X-C motif chemokine ligand 3)
- CXCL1 (C-X-C motif chemokine ligand 1)
- GPRC5B (G protein-coupled receptor class C group 5 member B)
- PDE1C (phosphodiesterase 1C)
- MX1 (MX dynamin like GTPase 1)
- TSSK2 (testis specific serine kinase 2)
- TGFB2 (transforming growth factor beta 2)
- IFI35 (interferon induced protein 35)
- WWC1 (WW and C2 domain containing 1)
- SOCS2 (suppressor of cytokine signaling 2)
- HCFC1 (host cell factor C1)
- TUBA3C (tubulin alpha 3c)
- GREM1 (gremlin 1, DAN family BMP antagonist)
- ZHX2 (zinc fingers and homeoboxes 2)
- MBNL2 (muscleblind like splicing regulator 2)
- FST (follistatin)
- LRRK1 (leucine rich repeat kinase 1)
- EPN1 (epsin 1)
- IL7R (interleukin 7 receptor)
- ATF3 (activating transcription factor 3)
- ELOVL4 (ELOVL fatty acid elongase 4)

Decreased expression (98):
LRIG2, TGFBRAP1, SLC12A8, PTPN4, ZNF227, MATCAP2, SESN1, AKR1C3, TESPA1, GLI3, ZNF862, ANKHD1, ZNHIT2, PACS1, CRYBB2P1, ZNF701, GNA13, CHKB, CRIP1, PLCD1, AUH, CLDN15, FLRT3, H3C8, CHST2,
EML4, CCRL2, ZSCAN26, ZNF350, RGL1, TM7SF2, ZNF273, MYL5, FPGS, MAP6D1, NTSR1, LXN, TBL1XR1, SUZ12P1, TMEM51, RPL23AP32, APH1B, NPM3, UNKL, HYAL3, ERCC8, CHST11, ST6GALNAC2, SMA4, GMIP,
MAP3K2, SERPINI1, PID1, ZNF415, FBP1, SKA1, OTUB2, SERPIND1, HEY1, DET1, MFGE8, FBXO46, PALMD, RIPPLY3, BCKDHA, SLC39A1, LPAR3, AXIN1, SATB1, SLC2A8, ZNF177, COLGALT2, KBTBD4, CEMIP, CDC42EP1,
HOXA4, SMARCB1, DRC8, GPR4, SLC38A12, RPL13P5, SYNE2, STK25, TNFSF13, NAG18, KRABD4, EFL1, FBXL2, ELP3, ZNF629, PAN2, NUDT2, GPR87, PHC1, TUBA1A, COL4A5, SYTL2, TENM4
